Organism: Homo sapiens
Source: Harmonizome dataset LINCS L1000 CMAP CRISPR Knockout Consensus Signatures
Set type: gene perturbation
Association: gene-gene associations by differential expression of gene A following perturbation of gene B
Measurement: gene expression by L1000 assay

Increased expression (249):
LTF, RPS4Y1, LCN2, KRT19, H2BC12, EIF1AY, S100A8, PCP4, S100A4, SLPI, KDM5D, SERPINB2, MGP, MAL, NAMPT, ENC1, FN1, S100P, CCL20, CD9, TPD52L1, NPY, KLK11, CYP1B1, S100A11,
PROM1, S100A9, CSTA, TM4SF1, SYNE3, CYBA, AGR2, GPX3, KYNU, HOPX, PLCB1, CA12, INHBA, LGALS3, GALNT3, PLBD1, SPTSSA, STEAP1, COCH, ABAT, ASNS, RIT1, PTK2B, PENK, NPC2,
PHYH, CDKN1A, CRYAB, CKS2, VCAN, HSD17B12, ZBED2, INPP4B, AMDHD2, ACTA2, PLAAT4, ALDH3A1, CD3D, UBE2L6, PERP, IGFBP5, SC5D, POLR2L, TESC, CXCL8, COX7A1, RDH11, S100A14, FGG, TMEM135,
ALDH1A1, CLEC11A, APOD, ACSL3, NUPR1, CSRP3, PEG10, TP53I3, CAPN1, DLK1, DEPTOR, YPEL5, NEU1, KRT14, KDELR3, CTBS, ARPP19, AK1, H2AC6, SELENOT, ITM2A, H2AC25, TIPARP, ARL6IP5, RHCG,
HMOX1, CCND2, AKR1C2, SLC39A4, CRISP3, EMP1, ATP6V0E1, SH3TC1, MYB, COMMD3, MMP7, GNAS, IL1RN, RNF141, SMAD7, REEP5, TAX1BP3, VTCN1, SH3YL1, RBM47, GALNT1, CRNN, KLHL24, TNFRSF12A, EPCAM,
VAPA, GADD45A, DDIT3, DSP, CSTB, DKK1, NQO1, HACD1, TGFA, CHI3L2, OPN3, ICAM2, ALDH3A2, NR0B1, HDDC2, RPS5, DDX3Y, FUCA1, SLC19A2, IFT20, QPCT, SOX9, ALDH3B1, RARRES1, CXCL5,
ALOX5, TACSTD2, ATP6V1F, ELF3, KRT15, MYO6, H1-2, PTP4A1, MLF1, GLRX, MPC2, STK26, COA3, CKM, ARMCX6, HSPA1A, LRBA, IDI1, RRAS, SSBP2, MXRA7, MAGED1, GTF2A2, RAB25, AGFG1,
PSMG2, RAB5IF, CDK7, TSPYL5, CFB, BTG2, ANXA3, BPGM, GPX7, FAM117A, KRT7, WTAP, TPSAB1, WASHC3, GSTM3, CRIPT, FLRT3, BBLN, SLC38A6, SMYD3, AKR1C3, SNHG32, PLK2, CHAC1, DEF8,
BIK, G0S2, CYP24A1, GPRC5A, GABRP, MSRB2, TMEM126B, SORT1, COMT, SGMS1, CLDN7, H2BC5, PLAAT1, MICAL2, SLC14A1, RPS27L, CD59, LIF, CXCL3, SH3BGR, AGT, AREG, IGLL1, AMH, POP4,
TMEM267, GTF2H5, MRPL33, ALDH2, TGM1, CALB1, VAMP5, LILRA2, RPS26, UCHL1, LPAR6, MUC1, GALE, CHPT1, S100A10, ABHD4, CNOT4, MAGEA3, ABCC3, NCBP2, ARHGAP26, SLN, CD55, ANGPTL4

Decreased expression (250):
XIC, CD40, CA2, CXCL14, DNAJA3, ADAT1, ARNT2, NES, ENPP2, CXCR4, AQP1, FCGBP, CHN1, PRDX2, DAXX, FGFR2, TFAP2C, SLC6A8, DPYSL3, HELLS, CRABP1, TPBG, LOXL2, ZNF395, ALCAM,
PTCH1, GRB7, PLEK, MARCKS, DDX21, PLAT, FKBP4, HPGD, PCK1, FGFR3, TYRP1, SMC1A, RGS5, CGA, ORC1, RASIP1, SDC1, SEMA6A, FBP1, EDNRB, HYOU1, CD93, ALDH5A1, THBD, CYP2B6,
HSD17B6, TWIST1, ACKR3, SEZ6L2, TACC1, CHP2, LITAF, LAMP3, CDCA4, HEY1, HSPA4, EIF5A, HCRT, RASSF2, HBB, EEF1A2, RAB21, INSR, FANCG, NANOG, FOXM1, MCM5, ALPL, IFI16, EGLN3,
PBX3, SHOX2, LSM5, SCGB1D2, MGLL, MUC2, SNX7, ANOS1, MTHFD1, PTPRZ1, KRT2, TPD52, DDR2, TFAP2A, LRIG1, MCAM, PCSK1, NDNF, INSM1, FGFR1, GAL, GREM1, MYBL1, DSC1, MCM2,
PBX1, PCDH17, KARS1, MSN, HNRNPA3, TMSB15A, HAL, MAN2A1, MTCL1, BFAR, TFDP1, ADH1C, CXCL6, IRF8, CPS1, VCL, LORICRIN, IL7R, KPNA6, ZNF160, HNRNPM, TNFSF10, NID1, STK10, ESR1,
UGT2B15, GINS3, L1CAM, PIK3C2B, PRR11, ZNF589, PRKDC, KDR, NTS, OPHN1, SCGB2A2, HHEX, FOXN3, MS4A12, ZW10, OLFM1, HOXD1, SEMA5A, CDC42BPB, TIMELESS, CYP4B1, PAPSS2, CLCA1, SLC22A4, SERPINB4,
PAFAH1B1, RPS6KA1, CANX, COL21A1, A2M, UBE2G2, PHACTR4, NR5A2, MME, SCGB2A1, JCHAIN, CDH5, CHEK1, SHCBP1, ADH1B, NUP107, IDO1, TRMT2B, TMEM45A, SELENBP1, AQP3, FBL, ASF1B, LIG1, PDGFD,
CES3, ZNF721, WEE1, NETO2, EIF2S3, MYBL2, ADIRF, FOXF1, FABP1, PLXNA1, SDC2, NLGN4X, GBA3, SLC43A3, SLC26A3, RNASE1, XPO7, TNC, C4BPA, SFTPC, LAMA4, PHC1, RTN2, EPB41L3, HAPLN1,
CYP2A6, PTPRN2, FBXL12, NVL, TIMM22, PODXL, GSTA1, EMP2, TRIP13, UNG, DEK, RPS6KA2, NAV2, LGALS13, ANKS1B, ENO2, KRT20, GUSB, TENT4A, MATN2, ADGRF5, CSF2RB, HAT1, ELAPOR1, KCNJ2,
HSPD1, RBM6, OIP5, TRIM36, FTO, ACD, DHFR, ZEB1, TFR2, MFAP2, GFOD1, COPS7A, PXDN, PDZD2, COL6A1, APLP2, PTPRC, NLRP2, NUP85, DIO1, COL3A1, DMD, TFF1, RET, KIF14

Set: ABTB2
ankyrin repeat and BTB (POZ) domain containing 2.  (NCBI Entrez Gene Database, 25841)
Link: https://ncbi.nlm.nih.gov/gene/25841
